# CPC011 VCAP 6H-salbutamol-10.0

Organism: Homo sapiens
Source: Enrichr library LINCS L1000 Chem Pert
Set type: genes differentially expressed after treatment with a drug or compound
Resource: https://clue.io/

Up-regulated or higher (26):
- TNIP1 (TNFAIP3 interacting protein 1)
- CYP4F11 (cytochrome P450 family 4 subfamily F member 11)
- ACAA1 (acetyl-CoA acyltransferase 1)
- RB1 (RB transcriptional corepressor 1)
- IL16 (interleukin 16)
- ITGA5 (integrin subunit alpha 5)
- NPEPL1 (aminopeptidase like 1)
- PTPN12 (protein tyrosine phosphatase non-receptor type 12)
- CCDC92 (coiled-coil domain containing 92)
- AKR1B1 (aldo-keto reductase family 1 member B)
- RPA1 (replication protein A1)
- CRBN (cereblon)
- SPEN (spen family transcriptional repressor)
- MBNL1 (muscleblind like splicing regulator 1)
- DCAF11 (DDB1 and CUL4 associated factor 11)
- ADAMTS8 (ADAM metallopeptidase with thrombospondin type 1 motif 8)
- RREB1 (ras responsive element binding protein 1)
- REEP4 (receptor accessory protein 4)
- CUL9 (cullin 9)
- HLA-F-AS1 (HLA-F antisense RNA 1)
- PKLR (pyruvate kinase L/R)
- KRT16 (keratin 16)
- TBC1D1 (TBC1 domain family member 1)
- ATXN2L (ataxin 2 like)
- ATXN1 (ataxin 1)
- GPD2 (glycerol-3-phosphate dehydrogenase 2)

Down-regulated or lower (16):
- CHRDL1 (chordin like 1)
- ITGB5 (integrin subunit beta 5)
- PLEKHH3 (pleckstrin homology, MyTH4 and FERM domain containing H3)
- BCL6 (BCL6 transcription repressor)
- GNB5 (G protein subunit beta 5)
- DSG2 (desmoglein 2)
- ANXA2P2 (annexin A2 pseudogene 2)
- CALY (calcyon neuron specific vesicular protein)
- CLCN7 (Cl-/H+ antiporter 7)
- CAPN1 (calpain 1)
- DAXX (death domain associated protein)
- OXCT1 (3-oxoacid CoA-transferase 1)
- PIK3R3 (phosphoinositide-3-kinase regulatory subunit 3)
- EBNA1BP2 (EBNA1 binding protein 2)
- C6orf62 (chromosome 6 open reading frame 62)
- GYS1 (glycogen synthase 1)
